# hydroquinine-1775

Organism: Homo sapiens
Source: Harmonizome dataset CMAP Signatures of Differentially Expressed Genes for Small Molecules
Set type: small molecule perturbation
Association: gene-small molecule associations by differential expression of gene following small molecule perturbation
Measurement: gene expression by microarray

Increased expression (99):
- JRK (Jrk helix-turn-helix protein)
- TCN1 (transcobalamin 1)
- SPG7 (SPG7 matrix AAA peptidase subunit, paraplegin)
- NAAA (N-acylethanolamine acid amidase)
- CLPTM1 (CLPTM1 regulator of GABA type A receptor forward trafficking)
- USF2 (upstream transcription factor 2, c-fos interacting)
- LMF2 (lipase maturation factor 2)
- ZNF419 (zinc finger protein 419)
- PRDM4 (PR/SET domain 4)
- EPN2 (epsin 2)
- CAMK2N1 (calcium/calmodulin dependent protein kinase II inhibitor 1)
- RPL10 (ribosomal protein L10)
- ASB13 (ankyrin repeat and SOCS box containing 13)
- MED16 (mediator complex subunit 16)
- PSPN (persephin)
- AGT (angiotensinogen)
- DKK2 (dickkopf Wnt signaling pathway inhibitor 2)
- OGDH (oxoglutarate dehydrogenase)
- MED28 (mediator complex subunit 28)
- SMG5 (SMG5 nonsense mediated mRNA decay factor)
- PIAS2 (protein inhibitor of activated STAT 2)
- TOX4 (TOX high mobility group box family member 4)
- PSMD11 (proteasome 26S subunit, non-ATPase 11)
- SSX2IP (SSX family member 2 interacting protein)
- DNM2 (dynamin 2)
- RHOT2 (ras homolog family member T2)
- TMEM161A (transmembrane protein 161A)
- APOC1 (apolipoprotein C1)
- MDC1 (mediator of DNA damage checkpoint 1)
- VEGFB (vascular endothelial growth factor B)
- TET3 (tet methylcytosine dioxygenase 3)
- MTM1 (myotubularin 1)
- HIVEP3 (HIVEP zinc finger 3)
- KCNH2 (potassium voltage-gated channel subfamily H member 2)
- SMIM8 (small integral membrane protein 8)
- POLG (DNA polymerase gamma, catalytic subunit)
- TLE3 (TLE family member 3, transcriptional corepressor)
- SPARCL1 (SPARC like 1)
- RACGAP1 (Rac GTPase activating protein 1)
- SEMA4G (semaphorin 4G)
- GRK6 (G protein-coupled receptor kinase 6)
- SPRY4 (sprouty RTK signaling antagonist 4)
- TRPV5 (transient receptor potential cation channel subfamily V member 5)
- ALDH3B1 (aldehyde dehydrogenase 3 family member B1)
- MFSD12 (major facilitator superfamily domain containing 12)
- FANCA (FA complementation group A)
- ATG4B (autophagy related 4B cysteine peptidase)
- HEXA (hexosaminidase subunit alpha)
- DUSP6 (dual specificity phosphatase 6)
- CTRC (chymotrypsin C)
- PARG (poly(ADP-ribose) glycohydrolase)
- DXO (decapping exoribonuclease)
- EFNB3 (ephrin B3)
- GLS (glutaminase)
- PPFIA1 (PPFI scaffold protein A1)
- NCR2 (natural cytotoxicity triggering receptor 2)
- ERN2 (endoplasmic reticulum to nucleus signaling 2)
- PLK3 (polo like kinase 3)
- SLC25A37 (solute carrier family 25 member 37)
- MEF2A (myocyte enhancer factor 2A)
- EXTL3 (exostosin like glycosyltransferase 3)
- FTH1 (ferritin heavy chain 1)
- RXRA (retinoid X receptor alpha)
- TMEM127 (transmembrane protein 127)
- PEX16 (peroxisomal biogenesis factor 16)
- DUS2 (dihydrouridine synthase 2)
- SUN2 (Sad1 and UNC84 domain containing 2)
- FDX1 (ferredoxin 1)
- LUZP1 (leucine zipper protein 1)
- MARK4 (microtubule affinity regulating kinase 4)
- SNAPC4 (small nuclear RNA activating complex polypeptide 4)
- BCL2L14 (BCL2 like 14)
- PRAMEF11 (PRAME family member 11)
- IL27RA (interleukin 27 receptor subunit alpha)
- GPX3 (glutathione peroxidase 3)
- ZFP36L2 (ZFP36 like 2 zinc finger CCCH-type)
- KLHL21 (kelch like family member 21)
- ACAN (aggrecan)
- DGCR8 (DGCR8 microprocessor complex subunit)
- AAMDC (adipogenesis associated Mth938 domain containing)
- JUP (junction plakoglobin)
- SPAST (spastin)
- ATXN7 (ataxin 7)
- ADAM8 (ADAM metallopeptidase domain 8)
- GLI3 (GLI family zinc finger 3)
- MTF1 (metal regulatory transcription factor 1)
- MED20 (mediator complex subunit 20)
- RNF2 (ring finger protein 2)
- PELP1 (proline, glutamate and leucine rich protein 1)
- BAX (BCL2 associated X, apoptosis regulator)
- GRK3 (G protein-coupled receptor kinase 3)
- PPP1R3D (protein phosphatase 1 regulatory subunit 3D)
- OR2H2 (olfactory receptor family 2 subfamily H member 2)
- CR1 (complement C3b/C4b receptor 1 (Knops blood group))
- MAST2 (microtubule associated serine/threonine kinase 2)
- GCLM (glutamate-cysteine ligase modifier subunit)
- SBF1 (SET binding factor 1)
- GABPB1 (GA binding protein transcription factor subunit beta 1)
- GNL1 (G protein nucleolar 1)

Decreased expression (99):
A1CF, ABCC4, ACP6, ADGRA3, AKIP1, ALAS1, APEX2, ASAP1-IT1, BAHD1, BATF3, BRD9, BSG, CCDC6, CD82, CDCP1, CEP83, CFAP20, CFL1, CHRNA2, CHST10, CISD1, CNNM3, COMMD8, CPOX, CTAGE9,
CTDNEP1, DEXI, DMXL1, DNAAF2, DNAJA4, DNAJC12, DUSP11, EDEM2, FAM222B, GALNT6, GATC, GGCT, GJD2, GPATCH2, HOMER1, IGFLR1, IGLL3P, IL24, ITFG1, ITPKC, KATNBL1, LAS1L, MBIP, MINDY3, MOSPD3,
MRPL19, NAT9, NDUFB6, NOD1, NOTCH1, PAQR4, PELI2, PIGA, PIK3R5, POGK, POGLUT1, POTEKP, PPRC1, PRCC, PRRG1, PRRG4, PTGS2, PUDP, PWP2, RBM47, RFTN1, RTL8C, SCML1, SDF2L1, SIRT6,
SLC2A9, SLC36A1, SMG9, SNAPC1, SRRD, STARD3, TAF15, TCTN2, TFPT, TMEM14A, TMEM156, TMEM160, TMEM184C, TMPRSS6, TOGARAM1, TOMM22, TOPORS, TPCN1, TSPYL2, USP6, VPS37B, WDR5B, ZCCHC8, ZEB2
